Organism: Homo sapiens
Source: Enrichr library LINCS L1000 Chem Pert
Set type: genes differentially expressed after treatment with a drug or compound
Resource: https://clue.io/

Up-regulated or higher (47):
ABCA4, ADCY2, ADH5, ADRA1A, ADRB1, AHNAK, AMZ2, ARHGEF6, ASGR2, ASRGL1, ATP6V0C, ATXN7L1, BIRC3, C5, CASP8, CAT, CCDC144A, CD320, CEP76, COLGALT2, CTF1, CYP2W1, DCUN1D4, DNAI2, DSP,
ELK4, EPB41L2, ESR1, GPX1, GRM4, H2AX, HADHB, HSD17B11, INVS, ITGA2B, ITGB5, ITSN1, LIMCH1, NFATC3, NR0B1, PRPF18, PTK2B, RBFOX1, RBM15B, RNF34, SNCA, THAP11

Down-regulated or lower (53):
- AAGAB (alpha and gamma adaptin binding protein)
- AFF1 (ALF transcription elongation factor 1)
- AKR1C1 (aldo-keto reductase family 1 member C1)
- ALOX5AP (arachidonate 5-lipoxygenase activating protein)
- APIP (APAF1 interacting protein)
- ATP9A (ATPase phospholipid transporting 9A)
- BDKRB2 (bradykinin receptor B2)
- CCDC15 (coiled-coil domain containing 15)
- CCDC91 (coiled-coil domain containing 91)
- CCND2 (cyclin D2)
- CCR1 (C-C motif chemokine receptor 1)
- CD8B (CD8 subunit beta)
- CDH2 (cadherin 2)
- CFLAR (CASP8 and FADD like apoptosis regulator)
- CLU (clusterin)
- COPS8 (COP9 signalosome subunit 8)
- CRB1 (crumbs cell polarity complex component 1)
- CRLF1 (cytokine receptor like factor 1)
- DDX19A (DEAD-box helicase 19A)
- GEMIN2 (gem nuclear organelle associated protein 2)
- GMDS (GDP-mannose 4,6-dehydratase)
- HBS1L (HBS1 like translational GTPase)
- IER3IP1 (immediate early response 3 interacting protein 1)
- IL1R1 (interleukin 1 receptor type 1)
- INF2 (inverted formin 2)
- INTS9 (integrator complex subunit 9)
- KAZN (kazrin, periplakin interacting protein)
- LPCAT4 (lysophosphatidylcholine acyltransferase 4)
- MIA2 (MIA SH3 domain ER export factor 2)
- MTCL1 (microtubule crosslinking factor 1)
- NCR1 (natural cytotoxicity triggering receptor 1)
- NOTCH1 (notch receptor 1)
- NR2E3 (nuclear receptor subfamily 2 group E member 3)
- NRSN2 (neurensin 2)
- NRTN (neurturin)
- P2RY14 (purinergic receptor P2Y14)
- P4HA2 (prolyl 4-hydroxylase subunit alpha 2)
- PCLAF (PCNA clamp associated factor)
- PIK3C2B (phosphatidylinositol-4-phosphate 3-kinase catalytic subunit type 2 beta)
- PPP2R5A (protein phosphatase 2 regulatory subunit B'alpha)
- RBCK1 (RANBP2-type and C3HC4-type zinc finger containing 1)
- SLC35F2 (solute carrier family 35 member F2)
- SPAG1 (sperm associated antigen 1)
- TBC1D13 (TBC1 domain family member 13)
- TOX4 (TOX high mobility group box family member 4)
- WWC2 (WW and C2 domain containing 2)
- XBP1 (X-box binding protein 1)
- YRDC (yrdC N6-threonylcarbamoyltransferase domain containing)
- ZNF821 (zinc finger protein 821)
- ZSCAN18 (zinc finger and SCAN domain containing 18)
- ZSCAN2 (zinc finger and SCAN domain containing 2)
- ZSCAN5A (zinc finger and SCAN domain containing 5A)
- ZSWIM1 (zinc finger SWIM-type containing 1)

Gene list: CPC007 HA1E 24H-mls-0390851.0001-10.0
